Organism: Homo sapiens
Source: Harmonizome dataset Tahoe Therapeutics Tahoe 100M Perturbation Atlas
Set type: drug perturbation
Association: gene-drug perturbation associations by differential expression of gene following drug perturbation
Measurement: gene expression by RNA-seq

Increased expression (100):
COL6A3, ENO1, IMMP2L, NALF1, DST, PRKDC, PLCB1, PDE10A, POTEF, ANKIB1, HNRNPU, FN1, SPTBN1, FTH1, ASPH, SLC38A1, B2M, SQSTM1, FTL, NPEPPS, SERPINE1, NDRG1, ERBIN, BRD2, YWHAZ,
SMYD3, EXOC6B, OXR1, EEF2, PGK1, FHIT, UBR5, RAPGEF6, NCOR1, AKAP12, AHNAK, ARHGAP26, SUCO, ZNF609, HSD17B12, NPM1, ZBTB20, TCF7L2, SPIDR, SCD, ACTG1, INHBA, TNKS, FAT1, DSPP,
PARD3, HDAC9, BABAM2, AGO3, GOLGA4, SH3KBP1, MED13L, TRIP12, DLG1, BACE2, ZNF638, CEMIP, MACF1, EHBP1, ANKRD17, DDX17, PPFIBP1, TAF1D, ARID4B, BIRC6, RNF145, SERPINE2, TBC1D22A, SND1, MCL1,
OSMR, ARFGEF2, PICALM, ZCCHC7, LOC112694756, MARK3, UACA, COG5, GPC6, DOCK5, ARHGEF12, GMDS, EGFR, PPP2R2A, DYRK1A, DSCAM, ATP2B1, IGFBP3, TNRC6B, REV3L, NRXN3, CD44, RPL37, RABGEF1, DCBLD2

Decreased expression (100):
- CD55 (CD55 molecule (Cromer blood group))
- GAPDH (glyceraldehyde-3-phosphate dehydrogenase)
- HSP90B1 (heat shock protein 90 beta family member 1)
- VIM (vimentin)
- ERO1A (endoplasmic reticulum oxidoreductase 1 alpha)
- LAMA4 (laminin subunit alpha 4)
- TPT1 (tumor protein, translationally-controlled 1)
- HSPA5 (heat shock protein family A (Hsp70) member 5)
- PDE4D (phosphodiesterase 4D)
- PITPNC1 (phosphatidylinositol transfer protein cytoplasmic 1)
- P4HB (prolyl 4-hydroxylase subunit beta)
- MMAB (metabolism of cobalamin associated B)
- SPAG9 (sperm associated antigen 9)
- EIF1 (eukaryotic translation initiation factor 1)
- PTMA (prothymosin alpha)
- CDH13 (cadherin 13)
- ARID2 (AT-rich interaction domain 2)
- SLTM (SAFB like transcription modulator)
- SMC5 (structural maintenance of chromosomes 5)
- JARID2 (jumonji and AT-rich interaction domain containing 2)
- ERC2 (ELKS/RAB6-interacting/CAST family member 2)
- GBE1 (1,4-alpha-glucan branching enzyme 1)
- RPL15 (ribosomal protein L15)
- EFNA5 (ephrin A5)
- CXCL8 (C-X-C motif chemokine ligand 8)
- SLC2A3 (solute carrier family 2 member 3)
- PDLIM5 (PDZ and LIM domain 5)
- AGAP1 (ArfGAP with GTPase domain, ankyrin repeat and PH domain 1)
- ELL2 (elongation factor for RNA polymerase II 2)
- RBPJ (recombination signal binding protein for immunoglobulin kappa J region)
- PSD3 (pleckstrin and Sec7 domain containing 3)
- JMJD1C (jumonji domain containing 1C)
- SEC31A (SEC31 homolog A, COPII component)
- LRRFIP1 (LRR binding FLII interacting protein 1)
- AKAP13 (A-kinase anchoring protein 13)
- PRKCA (protein kinase C alpha)
- RPS8 (ribosomal protein S8)
- RSF1 (remodeling and spacing factor 1)
- ZSWIM6 (zinc finger SWIM-type containing 6)
- NKD1 (NKD inhibitor of Wnt signaling pathway 1)
- PIBF1 (progesterone immunomodulatory binding factor 1)
- LIMS1 (LIM zinc finger domain containing 1)
- FNIP1 (folliculin interacting protein 1)
- FNDC3B (fibronectin type III domain containing 3B)
- GOLGB1 (golgin B1)
- MYO10 (myosin X)
- ALCAM (activated leukocyte cell adhesion molecule)
- RPS13 (ribosomal protein S13)
- KCNQ5 (potassium voltage-gated channel subfamily Q member 5)
- OGA (O-GlcNAcase)
- TUT7 (terminal uridylyl transferase 7)
- NAMPT (nicotinamide phosphoribosyltransferase)
- HNRNPC (heterogeneous nuclear ribonucleoprotein C)
- ATXN1 (ataxin 1)
- GPHN (gephyrin)
- HSP90AA1 (heat shock protein 90 alpha family class A member 1)
- MBD5 (methyl-CpG binding domain protein 5)
- HSP90AB1 (heat shock protein 90 alpha family class B member 1)
- EXT1 (exostosin glycosyltransferase 1)
- PDE3A (phosphodiesterase 3A)
- MYCBP2 (MYC binding protein 2)
- PHLDA1 (pleckstrin homology like domain family A member 1)
- MAP4K4 (mitogen-activated protein kinase kinase kinase kinase 4)
- KTN1 (kinectin 1)
- MYO1E (myosin IE)
- ASCC3 (activating signal cointegrator 1 complex subunit 3)
- TMEM165 (transmembrane protein 165)
- USP34 (ubiquitin specific peptidase 34)
- PTPN12 (protein tyrosine phosphatase non-receptor type 12)
- MON2 (MON2 regulator of endosome-to-Golgi trafficking)
- EPS8 (EGFR pathway substrate 8, signaling adaptor)
- ERRFI1 (ERBB receptor feedback inhibitor 1)
- GNPDA1 (glucosamine-6-phosphate deaminase 1)
- HNRNPA2B1 (heterogeneous nuclear ribonucleoprotein A2/B1)
- ITGB1 (integrin subunit beta 1)
- ANTXR2 (ANTXR cell adhesion molecule 2)
- EGR1 (early growth response 1)
- CANX (calnexin)
- ANKRD12 (ankyrin repeat domain 12)
- FNDC3A (fibronectin type III domain containing 3A)
- CAMK2D (calcium/calmodulin dependent protein kinase II delta)
- MORF4L2 (mortality factor 4 like 2)
- DOCK4 (dedicator of cytokinesis 4)
- P4HA1 (prolyl 4-hydroxylase subunit alpha 1)
- HERC4 (HECT and RLD domain containing E3 ubiquitin protein ligase 4)
- AFF4 (ALF transcription elongation factor 4)
- GPRC5A (G protein-coupled receptor class C group 5 member A)
- DNAJC3 (DnaJ heat shock protein family (Hsp40) member C3)
- HUWE1 (HECT, UBA and WWE domain containing E3 ubiquitin protein ligase 1)
- PRELID2 (PRELI domain containing 2)
- MKLN1 (muskelin 1)
- IGF2BP3 (insulin like growth factor 2 mRNA binding protein 3)
- RUNX1 (RUNX family transcription factor 1)
- MYOF (myoferlin)
- SBF2 (SET binding factor 2)
- SNX9 (sorting nexin 9)
- UBE2E2 (ubiquitin conjugating enzyme E2 E2)
- HIVEP2 (HIVEP zinc finger 2)
- AREG (amphiregulin)
- DPP10 (dipeptidyl peptidase like 10)

Gene set: Ivermectin_NCI-H596
Ivermectin perturbation in NCI-H596 cell line (Tahoe Therapeutics)
